Organism: Homo sapiens
Source: Enrichr library LINCS L1000 Chem Pert
Set type: genes differentially expressed after treatment with a drug or compound
Resource: https://clue.io/

Up-regulated or higher (21):
AP2S1, ARHGAP35, AURKA, BHMT2, C2CD5, C5, CBLL1, CYP2A7, EVI5, GAPDH, HSD17B11, JUN, L1CAM, MNAT1, PPP1CA, SHB, SLC27A3, SMNDC1, THAP11, TRIM13, UBE2C

Down-regulated or lower (16):
ADAMTS7, AICDA, APPBP2, ARHGAP25, ASF1A, BCR, BTG3, CALU, HSPH1, INPP1, KXD1, MELK, PPP1R17, RFC2, TMEM258, TWF2

Gene list: CPC006 A375 6H-zm 336372-102.71
